CRCGN015_MCF10A.WT.HP_24H:G10
Homo sapiens, Harmonizome dataset Carcinogenome Chemical Perturbation Carcinogenicity Signatures

n-nitrosopyrrolidine 105.01 um perturbation at 24 h in MCF10A.WT.HP (Carcinogenome)

Set type: small molecule perturbation
Association: gene-small molecule perturbation associations by differential expression of gene following small molecule perturbation
Measurement: gene expression by L1000 assay

Increased expression (42):
FGFR4, COMP, PRAF2, PNKP, EAPP, SLC37A4, AKT1, E2F2, KDM5A, MAST2, SPTSSA, SLC25A13, SRP54, CNNM3, MEN1, GLB1L2, PLEKHJ1, TBC1D15, PRORP, FBXL2, DAO, FAM149A, PTCD1, SART1, ATG2A,
BIK, TRAPPC4, ALDH8A1, XPC, EHHADH, SLC17A3, BAZ1A, SHPK, TWSG1, KCNJ16, COL11A1, TMEM260, ACAD8, SLC29A2, SLC16A6, MSANTD2, SNRPD3

Decreased expression (31):
- UFM1 (ubiquitin fold modifier 1)
- SLC5A6 (solute carrier family 5 member 6)
- DSG2 (desmoglein 2)
- ARPP19 (cAMP regulated phosphoprotein 19)
- ANO3 (anoctamin 3)
- MSN (moesin)
- COX7A2L (cytochrome c oxidase subunit 7A2 like)
- SUCO (SUN domain containing ossification factor)
- PRKCB (protein kinase C beta)
- VPS28 (VPS28 subunit of ESCRT-I)
- MAPK6 (mitogen-activated protein kinase 6)
- RBM34 (RNA binding motif protein 34)
- SLC6A14 (solute carrier family 6 member 14)
- MCM3 (minichromosome maintenance complex component 3)
- CDK5RAP3 (CDK5 regulatory subunit associated protein 3)
- TMOD1 (tropomodulin 1)
- HPCA (hippocalcin)
- AP1S1 (adaptor related protein complex 1 subunit sigma 1)
- RPL35 (ribosomal protein L35)
- CANT1 (calcium activated nucleotidase 1)
- PRPSAP1 (phosphoribosyl pyrophosphate synthetase associated protein 1)
- ACYP2 (acylphosphatase 2)
- WASF2 (WASP family member 2)
- CDC42SE1 (CDC42 small effector 1)
- NCF2 (neutrophil cytosolic factor 2)
- EIF3H (eukaryotic translation initiation factor 3 subunit H)
- MMD (monocyte to macrophage differentiation associated)
- ARPC5 (actin related protein 2/3 complex subunit 5)
- MTERF3 (mitochondrial transcription termination factor 3)
- SV2C (synaptic vesicle glycoprotein 2C)
- SUB1 (SUB1 regulator of transcription)
